CPC014 MCF7 6H-BRD-K01436366-10.0
Homo sapiens, Enrichr library LINCS L1000 Chem Pert

Set type: genes differentially expressed after treatment with a drug or compound
Resource: https://clue.io/

Up-regulated or higher (106):
- APPBP2 (amyloid beta precursor protein binding protein 2)
- TEAD3 (TEA domain transcription factor 3)
- CAMK2B (calcium/calmodulin dependent protein kinase II beta)
- CPNE6 (copine 6)
- CDC42BPA (CDC42 binding protein kinase alpha)
- CYP2E1 (cytochrome P450 family 2 subfamily E member 1)
- RAB3GAP2 (RAB3 GTPase activating non-catalytic protein subunit 2)
- PLS1 (plastin 1)
- APBB2 (amyloid beta precursor protein binding family B member 2)
- LHCGR (luteinizing hormone/choriogonadotropin receptor)
- COCH (cochlin)
- CD27 (CD27 molecule)
- KCND3 (potassium voltage-gated channel subfamily D member 3)
- PTPRC (protein tyrosine phosphatase receptor type C)
- JUN (Jun proto-oncogene, AP-1 transcription factor subunit)
- GHR (growth hormone receptor)
- OGFRL1 (opioid growth factor receptor like 1)
- CEP68 (centrosomal protein 68)
- CFH (complement factor H)
- NOTCH1 (notch receptor 1)
- ENSA (endosulfine alpha)
- ITCH (itchy E3 ubiquitin protein ligase)
- ZXDB (zinc finger X-linked duplicated B)
- ATP5PF (ATP synthase peripheral stalk subunit F6)
- PPP6R1 (protein phosphatase 6 regulatory subunit 1)
- CCND2 (cyclin D2)
- OR7A5 (olfactory receptor family 7 subfamily A member 5)
- COL18A1 (collagen type XVIII alpha 1 chain)
- NAP1L1 (nucleosome assembly protein 1 like 1)
- ZSCAN5A (zinc finger and SCAN domain containing 5A)
- CCDC144A (coiled-coil domain containing 144A)
- LOX (lysyl oxidase)
- LIMCH1 (LIM and calponin homology domains 1)
- PPFIBP2 (PPFIB scaffold protein 2)
- MIIP (migration and invasion inhibitory protein)
- NAXD (NAD(P)HX dehydratase)
- EIF2B3 (eukaryotic translation initiation factor 2B subunit gamma)
- ACOX3 (acyl-CoA oxidase 3, pristanoyl)
- CNMD (chondromodulin)
- DENND5B (DENN domain containing 5B)
- ALG12 (ALG12 alpha-1,6-mannosyltransferase)
- BAX (BCL2 associated X, apoptosis regulator)
- NPM1 (nucleophosmin 1)
- TDRD3 (tudor domain containing 3)
- TALDO1 (transaldolase 1)
- KCNJ12 (potassium inwardly rectifying channel subfamily J member 12)
- AOX1 (aldehyde oxidase 1)
- PNP (purine nucleoside phosphorylase)
- MAPKBP1 (mitogen-activated protein kinase binding protein 1)
- ATXN2L (ataxin 2 like)
- APOA1 (apolipoprotein A1)
- DLD (dihydrolipoamide dehydrogenase)
- ERAL1 (Era like 12S mitochondrial rRNA chaperone 1)
- IFNW1 (interferon omega 1)
- AP1S1 (adaptor related protein complex 1 subunit sigma 1)
- PPIA (peptidylprolyl isomerase A)
- IDH3G (isocitrate dehydrogenase (NAD(+)) 3 non-catalytic subunit gamma)
- DCAF11 (DDB1 and CUL4 associated factor 11)
- HTR3A (5-hydroxytryptamine receptor 3A)
- ADSL (adenylosuccinate lyase)
- HNRNPA3 (heterogeneous nuclear ribonucleoprotein A3)
- BCL7C (BAF chromatin remodeling complex subunit BCL7C)
- TAF1A (TATA-box binding protein associated factor, RNA polymerase I subunit A)
- PATJ (PATJ crumbs cell polarity complex component)
- C2CD5 (C2 calcium dependent domain containing 5)
- INKA2 (inka box actin regulator 2)
- ZXDC (ZXD family zinc finger C)
- ZWINT (ZW10 interacting kinetochore protein)
- ARHGAP28 (Rho GTPase activating protein 28)
- CCR9 (C-C motif chemokine receptor 9)
- PAGR1 (PAXIP1 associated glutamate rich protein 1)
- CAPG (capping actin protein, gelsolin like)
- CCKBR (cholecystokinin B receptor)
- MEAK7 (MTOR associated protein MEAK7)
- MLNR (motilin receptor)
- CLU (clusterin)
- RSU1 (Ras suppressor protein 1)
- PGGT1B (protein geranylgeranyltransferase type I subunit beta)
- PIN1P1 (peptidylprolyl cis/trans isomerase, NIMA-interacting 1 pseudogene 1)
- ENDOU (endonuclease, poly(U) specific)
- DYRK2 (dual specificity tyrosine phosphorylation regulated kinase 2)
- AMDHD2 (amidohydrolase domain containing 2)
- PPP1R9A (protein phosphatase 1 regulatory subunit 9A)
- MIS18A (MIS18 kinetochore protein A)
- POU3F2 (POU class 3 homeobox 2)
- C1orf116 (chromosome 1 open reading frame 116)
- AASS (aminoadipate-semialdehyde synthase)
- WWC2 (WW and C2 domain containing 2)
- TCF21 (transcription factor 21)
- TANC2 (tetratricopeptide repeat, ankyrin repeat and coiled-coil containing 2)
- DTX2 (deltex E3 ubiquitin ligase 2)
- MAP4K5 (mitogen-activated protein kinase kinase kinase kinase 5)
- OGT (O-linked N-acetylglucosamine (GlcNAc) transferase)
- GOLGA2 (golgin A2)
- GRID2 (glutamate ionotropic receptor delta type subunit 2)
- KCNK1 (potassium two pore domain channel subfamily K member 1)
- MIA2 (MIA SH3 domain ER export factor 2)
- CDC45 (cell division cycle 45)
- ZWILCH (zwilch kinetochore protein)
- GGA2 (golgi associated, gamma adaptin ear containing, ARF binding protein 2)
- OTUB1 (OTU deubiquitinase, ubiquitin aldehyde binding 1)
- RAD50 (RAD50 double strand break repair protein)
- SHTN1 (shootin 1)
- EI24 (EI24 autophagy associated transmembrane protein)
- CYP51A1 (cytochrome P450 family 51 subfamily A member 1)
- ARID1A (AT-rich interaction domain 1A)

Down-regulated or lower (60):
- ACHE (acetylcholinesterase (Yt blood group))
- AGK (acylglycerol kinase)
- ARID4B (AT-rich interaction domain 4B)
- ARL3 (ARF like GTPase 3)
- ASMT (acetylserotonin O-methyltransferase)
- ATG9A (autophagy related 9A)
- ATP2C1 (ATPase secretory pathway Ca2+ transporting 1)
- ATP6V1D (ATPase H+ transporting V1 subunit D)
- B3GALT1 (beta-1,3-galactosyltransferase 1)
- B3GNT1
- BEGAIN (brain enriched guanylate kinase associated)
- CASP1 (caspase 1)
- CASP3 (caspase 3)
- CCDC15 (coiled-coil domain containing 15)
- CCDC33 (coiled-coil domain containing 33)
- CCDC40 (coiled-coil domain 40 molecular ruler complex subunit)
- CCL5 (C-C motif chemokine ligand 5)
- CD74 (CD74 molecule)
- CHD3 (chromodomain helicase DNA binding protein 3)
- CISD1 (CDGSH iron sulfur domain 1)
- CLINT1 (clathrin interactor 1)
- CMAS (cytidine monophosphate N-acetylneuraminic acid synthetase)
- CNDP2 (carnosine dipeptidase 2)
- COL1A1 (collagen type I alpha 1 chain)
- COPB2 (coat protein complex I subunit beta 2)
- CREB3L1 (cAMP responsive element binding protein 3 like 1)
- CYP1A1 (cytochrome P450 family 1 subfamily A member 1)
- DCP1A (decapping mRNA 1A)
- DIMT1 (DIM1 rRNA methyltransferase and ribosome maturation factor)
- DMAC2L (distal membrane arm assembly component 2 like)
- DSP (desmoplakin)
- DUSP10 (dual specificity phosphatase 10)
- EIF1 (eukaryotic translation initiation factor 1)
- ELK4 (ETS transcription factor ELK4)
- ERLIN1 (ER lipid raft associated 1)
- FBXO11 (F-box protein 11)
- GATA3 (GATA binding protein 3)
- GNPDA1 (glucosamine-6-phosphate deaminase 1)
- GPR161 (G protein-coupled receptor 161)
- HLA-DRA (major histocompatibility complex, class II, DR alpha)
- HNRNPDL (heterogeneous nuclear ribonucleoprotein D like)
- HOOK1 (hook microtubule tethering protein 1)
- HROB (homologous recombination factor with OB-fold)
- IFNA2 (interferon alpha 2)
- KLK8 (kallikrein related peptidase 8)
- MNAT1 (MNAT1 component of CDK activating kinase)
- MTCL1 (microtubule crosslinking factor 1)
- MVB12B (multivesicular body subunit 12B)
- NR3C1 (nuclear receptor subfamily 3 group C member 1)
- NUSAP1 (nucleolar and spindle associated protein 1)
- PRR15L (proline rich 15 like)
- PSMB10 (proteasome 20S subunit beta 10)
- RPN1 (ribophorin I)
- TCERG1 (transcription elongation regulator 1)
- TMCO1 (transmembrane and coiled-coil domains 1)
- TOP2A (DNA topoisomerase II alpha)
- TOX4 (TOX high mobility group box family member 4)
- TRAPPC6A (trafficking protein particle complex subunit 6A)
- USP14 (ubiquitin specific peptidase 14)
- ZNF473 (zinc finger protein 473)
